# LJP007 PC3 24H-GSK-1059615-1.11

Organism: Homo sapiens
Source: Enrichr library LINCS L1000 Chem Pert
Set type: genes differentially expressed after treatment with a drug or compound
Resource: https://clue.io/

Up-regulated or higher (88):
- BEX4 (brain expressed X-linked 4)
- NET1 (neuroepithelial cell transforming 1)
- ID2 (inhibitor of DNA binding 2)
- ZNF264 (zinc finger protein 264)
- FN1 (fibronectin 1)
- ANGPT1 (angiopoietin 1)
- PAN2 (poly(A) specific ribonuclease subunit PAN2)
- PIK3IP1 (phosphoinositide-3-kinase interacting protein 1)
- TXNIP (thioredoxin interacting protein)
- BHLHE41 (basic helix-loop-helix family member e41)
- DNAJC6 (DnaJ heat shock protein family (Hsp40) member C6)
- CD163 (CD163 molecule)
- GRN (granulin precursor)
- ITGB5 (integrin subunit beta 5)
- TRAM1 (translocation associated membrane protein 1)
- PDCD4 (programmed cell death 4)
- COL11A1 (collagen type XI alpha 1 chain)
- MLLT3 (MLLT3 super elongation complex subunit)
- IRS2 (insulin receptor substrate 2)
- ZNF331 (zinc finger protein 331)
- ADD3 (adducin 3)
- KRT18 (keratin 18)
- CLDN8 (claudin 8)
- SPATA20 (spermatogenesis associated 20)
- TPP1 (tripeptidyl peptidase 1)
- SLC1A3 (solute carrier family 1 member 3)
- SYBU (syntabulin)
- MARCKS (myristoylated alanine rich protein kinase C substrate)
- COL4A1 (collagen type IV alpha 1 chain)
- LOX (lysyl oxidase)
- FCGBP (Fc gamma binding protein)
- CCN2 (cellular communication network factor 2)
- GATA3 (GATA binding protein 3)
- LRRN3 (leucine rich repeat neuronal 3)
- TAPBP (TAP binding protein)
- PF4 (platelet factor 4)
- DOCK4 (dedicator of cytokinesis 4)
- CAMK2N1 (calcium/calmodulin dependent protein kinase II inhibitor 1)
- IDUA (alpha-L-iduronidase)
- CEACAM6 (CEA cell adhesion molecule 6)
- TSPAN13 (tetraspanin 13)
- TMT1A (thiol methyltransferase 1A)
- TIMP3 (TIMP metallopeptidase inhibitor 3)
- ADGRG6 (adhesion G protein-coupled receptor G6)
- FEZ1 (fasciculation and elongation protein zeta 1)
- OLFML3 (olfactomedin like 3)
- TWIST1 (twist family bHLH transcription factor 1)
- RABAC1 (Rab acceptor 1)
- XYLT1 (xylosyltransferase 1)
- GAS6 (growth arrest specific 6)
- SAT1 (spermidine/spermine N1-acetyltransferase 1)
- PTN (pleiotrophin)
- MMP11 (matrix metallopeptidase 11)
- DIPK1A (divergent protein kinase domain 1A)
- GAS1 (growth arrest specific 1)
- PDE4DIP (phosphodiesterase 4D interacting protein)
- KRT8 (keratin 8)
- INSR (insulin receptor)
- KRT7 (keratin 7)
- AREG (amphiregulin)
- PAPSS1 (3'-phosphoadenosine 5'-phosphosulfate synthase 1)
- MAP2K5 (mitogen-activated protein kinase kinase 5)
- MAN2A1 (mannosidase alpha class 2A member 1)
- SELENOP (selenoprotein P)
- MT1F (metallothionein 1F)
- MXRA5 (matrix remodeling associated 5)
- SEC14L1 (SEC14 like lipid binding 1)
- ITGAV (integrin subunit alpha V)
- CDH11 (cadherin 11)
- FOXO4 (forkhead box O4)
- RAPGEF2 (Rap guanine nucleotide exchange factor 2)
- KLF9 (KLF transcription factor 9)
- PCOLCE (procollagen C-endopeptidase enhancer)
- LAMA3 (laminin subunit alpha 3)
- YPEL5 (yippee like 5)
- FBLN1 (fibulin 1)
- HSP90B1 (heat shock protein 90 beta family member 1)
- PRSS23 (serine protease 23)
- DNAJC12 (DnaJ heat shock protein family (Hsp40) member C12)
- SLC2A10 (solute carrier family 2 member 10)
- SEL1L (SEL1L adaptor subunit of SYVN1 ubiquitin ligase)
- WDR45 (WD repeat domain 45)
- PLCB4 (phospholipase C beta 4)
- RBP4 (retinol binding protein 4)
- ROBO1 (roundabout guidance receptor 1)
- KRT19 (keratin 19)
- PDGFD (platelet derived growth factor D)
- NELL2 (neural EGFL like 2)

Down-regulated or lower (57):
PSMB2 KLK11 C7 LMNB1 S100A7 RGS2 S100A9 MCM3 FABP5 CDC6 VDAC1 HSPD1 AK4 TYMS CD320 STMN1 POLE2 GINS2 SLC16A3 SPRR1B GPI PLN GYG1 KRT15 ODC1
CENPU RAB38 ALDOA TYRP1 ARF6 NDUFAB1 PHLDA2 TMEM97 CARHSP1 AK2 EMP2 FMO1 SHB SPRR2B DES BNIP3 CDK4 IMPA2 SERPINE2 DTL SPRR1A FOSL1 PFKP LYZ MATN2
CRCT1 CDC25A ENO1 IFITM3 RFC2 MAPKAPK3 SFN
